Gene set: Dexmedetomidine_NCI-H2122
Species: Homo sapiens
Database: Harmonizome dataset Tahoe Therapeutics Tahoe 100M Perturbation Atlas
Description: Dexmedetomidine perturbation in NCI-H2122 cell line (Tahoe Therapeutics)
Set type: drug perturbation
Association: gene-drug perturbation associations by differential expression of gene following drug perturbation
Measurement: gene expression by RNA-seq

Increased expression (100):
- ROBO2 (roundabout guidance receptor 2)
- NAV2 (neuron navigator 2)
- PDE10A (phosphodiesterase 10A)
- TRA2A (transformer 2 alpha homolog)
- NRG3 (neuregulin 3)
- HOOK2 (hook microtubule tethering protein 2)
- RAD51B (RAD51 paralog B)
- DST (dystonin)
- MYH9 (myosin heavy chain 9)
- KMT2E (lysine methyltransferase 2E (inactive))
- KMT2C (lysine methyltransferase 2C)
- HSP90AB1 (heat shock protein 90 alpha family class B member 1)
- BBX (BBX high mobility group box domain containing)
- RBM25 (RNA binding motif protein 25)
- TMF1 (TATA element modulatory factor 1)
- ITGA2 (integrin subunit alpha 2)
- YWHAZ (tyrosine 3-monooxygenase/tryptophan 5-monooxygenase activation protein zeta)
- EPS8 (EGFR pathway substrate 8, signaling adaptor)
- INHBA (inhibin subunit beta A)
- GOLGA4 (golgin A4)
- PABPC1 (poly(A) binding protein cytoplasmic 1)
- UBR5 (ubiquitin protein ligase E3 component n-recognin 5)
- VIM (vimentin)
- IGF2 (insulin like growth factor 2)
- MAP4K3 (mitogen-activated protein kinase kinase kinase kinase 3)
- YME1L1 (YME1 like 1 ATPase)
- UBE3A (ubiquitin protein ligase E3A)
- MDM2 (MDM2 proto-oncogene)
- CDK19 (cyclin dependent kinase 19)
- SERTAD2 (SERTA domain containing 2)
- YTHDC1 (YTH N6-methyladenosine RNA binding protein C1)
- TBL1XR1 (TBL1X/Y related 1)
- NEDD4L (NEDD4 like E3 ubiquitin protein ligase)
- FMNL2 (formin like 2)
- RNF145 (ring finger protein 145)
- SMURF1 (SMAD specific E3 ubiquitin protein ligase 1)
- ANKRD17 (ankyrin repeat domain 17)
- SERPINE2 (serpin family E member 2)
- P4HA1 (prolyl 4-hydroxylase subunit alpha 1)
- ARHGAP5 (Rho GTPase activating protein 5)
- CTNNA1 (catenin alpha 1)
- CHD9 (chromodomain helicase DNA binding protein 9)
- PPP3CA (protein phosphatase 3 catalytic subunit alpha)
- FOXO3 (forkhead box O3)
- ENO1 (enolase 1)
- CDC73 (cell division cycle 73)
- FMN1 (formin 1)
- NAP1L1 (nucleosome assembly protein 1 like 1)
- H1-0 (H1.0 linker histone)
- DNAJC5 (DnaJ heat shock protein family (Hsp40) member C5)
- CENPF (centromere protein F)
- HSP90AA1 (heat shock protein 90 alpha family class A member 1)
- NCKAP1 (NCK associated protein 1)
- HERC4 (HECT and RLD domain containing E3 ubiquitin protein ligase 4)
- KPNB1 (karyopherin subunit beta 1)
- SNX9 (sorting nexin 9)
- DYRK1A (dual specificity tyrosine phosphorylation regulated kinase 1A)
- HIVEP3 (HIVEP zinc finger 3)
- YWHAG (tyrosine 3-monooxygenase/tryptophan 5-monooxygenase activation protein gamma)
- TMSB4X (thymosin beta 4 X-linked)
- RPL32 (ribosomal protein L32)
- TMEM131 (transmembrane protein 131)
- CHD1 (chromodomain helicase DNA binding protein 1)
- PSD3 (pleckstrin and Sec7 domain containing 3)
- LPP (LIM domain containing preferred translocation partner in lipoma)
- DENND1A (DENN domain containing 1A)
- PHF21A (PHD finger protein 21A)
- FHIP1A (FHF complex subunit HOOK interacting protein 1A)
- SSBP2 (single stranded DNA binding protein 2)
- PTMA (prothymosin alpha)
- HELZ (helicase with zinc finger)
- GSK3B (glycogen synthase kinase 3 beta)
- NEMF (nuclear export mediator factor)
- SERPINE1 (serpin family E member 1)
- HIF1A (hypoxia inducible factor 1 subunit alpha)
- ADAM17 (ADAM metallopeptidase domain 17)
- KLC1 (kinesin light chain 1)
- ROBO1 (roundabout guidance receptor 1)
- PARP4 (poly(ADP-ribose) polymerase family member 4)
- ATRX (ATRX chromatin remodeler)
- LAMB3 (laminin subunit beta 3)
- EWSR1 (EWS RNA binding protein 1)
- KDM3A (lysine demethylase 3A)
- TLK1 (tousled like kinase 1)
- ACSL3 (acyl-CoA synthetase long chain family member 3)
- PPP2R2A (protein phosphatase 2 regulatory subunit Balpha)
- IGF1R (insulin like growth factor 1 receptor)
- UBR4 (ubiquitin protein ligase E3 component n-recognin 4)
- NFKB1 (nuclear factor kappa B subunit 1)
- DNAJC1 (DnaJ heat shock protein family (Hsp40) member C1)
- NCOA3 (nuclear receptor coactivator 3)
- COPB1 (coat protein complex I subunit beta 1)
- CDC42BPA (CDC42 binding protein kinase alpha)
- NKD1 (NKD inhibitor of Wnt signaling pathway 1)
- YEATS2 (YEATS domain containing 2)
- LRRFIP2 (LRR binding FLII interacting protein 2)
- LUC7L3 (LUC7 like 3 pre-mRNA splicing factor)
- TNKS (tankyrase)
- FLNB (filamin B)
- SEC24A (SEC24 homolog A, COPII component)

Decreased expression (100):
- LMO7 (LIM domain 7)
- SAMD4A (sterile alpha motif domain containing 4A)
- GAPDH (glyceraldehyde-3-phosphate dehydrogenase)
- AKAP12 (A-kinase anchoring protein 12)
- ATP2C2 (ATPase secretory pathway Ca2+ transporting 2)
- SEMA3C (semaphorin 3C)
- IGFBP3 (insulin like growth factor binding protein 3)
- PDE4D (phosphodiesterase 4D)
- TPT1 (tumor protein, translationally-controlled 1)
- PTPRM (protein tyrosine phosphatase receptor type M)
- MYO1E (myosin IE)
- MUC16 (mucin 16, cell surface associated)
- CEACAM5 (CEA cell adhesion molecule 5)
- STAT6 (signal transducer and activator of transcription 6)
- PLAUR (plasminogen activator, urokinase receptor)
- ERO1A (endoplasmic reticulum oxidoreductase 1 alpha)
- AHNAK (AHNAK nucleoprotein)
- PRKCA (protein kinase C alpha)
- PICALM (phosphatidylinositol binding clathrin assembly protein)
- LAMC2 (laminin subunit gamma 2)
- PDLIM5 (PDZ and LIM domain 5)
- TPM4 (tropomyosin 4)
- CEMIP (cell migration inducing hyaluronidase 1)
- EGFR (epidermal growth factor receptor)
- HSP90B1 (heat shock protein 90 beta family member 1)
- ERBIN (erbb2 interacting protein)
- RPLP0 (ribosomal protein lateral stalk subunit P0)
- ZSWIM6 (zinc finger SWIM-type containing 6)
- TXNRD1 (thioredoxin reductase 1)
- GRB10 (growth factor receptor bound protein 10)
- PITPNC1 (phosphatidylinositol transfer protein cytoplasmic 1)
- LIMCH1 (LIM and calponin homology domains 1)
- SLC24A3 (solute carrier family 24 member 3)
- MEF2A (myocyte enhancer factor 2A)
- KDM2A (lysine demethylase 2A)
- AKAP13 (A-kinase anchoring protein 13)
- GCLC (glutamate-cysteine ligase catalytic subunit)
- CAPN2 (calpain 2)
- RBM47 (RNA binding motif protein 47)
- ATOSA (atos homolog A)
- NABP1 (nucleic acid binding protein 1)
- RUNX1 (RUNX family transcription factor 1)
- LRRFIP1 (LRR binding FLII interacting protein 1)
- RAB7A (RAB7A, member RAS oncogene family)
- RPS23 (ribosomal protein S23)
- INPP4B (inositol polyphosphate-4-phosphatase type II B)
- USP34 (ubiquitin specific peptidase 34)
- ANKHD1 (ankyrin repeat and KH domain containing 1)
- SHB (SH2 domain containing adaptor protein B)
- ARHGAP32 (Rho GTPase activating protein 32)
- SMG1 (SMG1 nonsense mediated mRNA decay associated PI3K related kinase)
- BRIP1 (BRCA1 interacting DNA helicase 1)
- KDELR2 (KDEL endoplasmic reticulum protein retention receptor 2)
- LMNA (lamin A/C)
- RPS8 (ribosomal protein S8)
- SLC5A3 (solute carrier family 5 member 3)
- HLA-B (major histocompatibility complex, class I, B)
- CD2AP (CD2 associated protein)
- DSPP (dentin sialophosphoprotein)
- PARD3 (par-3 family cell polarity regulator)
- APBB2 (amyloid beta precursor protein binding family B member 2)
- ARIH1 (ariadne RBR E3 ubiquitin protein ligase 1)
- ITGB1 (integrin subunit beta 1)
- FTL (ferritin light chain)
- COL6A3 (collagen type VI alpha 3 chain)
- STAU1 (staufen double-stranded RNA binding protein 1)
- DOCK4 (dedicator of cytokinesis 4)
- RPS20 (ribosomal protein S20)
- TUFT1 (tuftelin 1)
- WASF2 (WASP family member 2)
- PUM2 (pumilio RNA binding family member 2)
- BCAR3 (BCAR3 adaptor protein, NSP family member)
- ADNP (activity dependent neuroprotector homeobox)
- ABI3BP (ABI family member 3 binding protein)
- CYP3A5 (cytochrome P450 family 3 subfamily A member 5)
- DLG1 (discs large MAGUK scaffold protein 1)
- TMSB10 (thymosin beta 10)
- PPP1R12A (protein phosphatase 1 regulatory subunit 12A)
- MACC1 (MET transcriptional regulator MACC1)
- KATNBL1 (katanin regulatory subunit B1 like 1)
- ASAP1 (ArfGAP with SH3 domain, ankyrin repeat and PH domain 1)
- FER (FER tyrosine kinase)
- BTBD9 (BTB domain containing 9)
- UBE2D3 (ubiquitin conjugating enzyme E2 D3)
- COL5A1 (collagen type V alpha 1 chain)
- INTS6 (integrator complex subunit 6)
- SOD2 (superoxide dismutase 2)
- OSMR (oncostatin M receptor)
- SLC38A1 (solute carrier family 38 member 1)
- ASPH (aspartate beta-hydroxylase)
- RALA (RAS like proto-oncogene A)
- RABGAP1L (RAB GTPase activating protein 1 like)
- SACK1A (scaffolding CK1 anchoring protein A)
- PARP14 (poly(ADP-ribose) polymerase family member 14)
- CD55 (CD55 molecule (Cromer blood group))
- HOMER1 (homer scaffold protein 1)
- BACE2 (beta-secretase 2)
- TFPI (tissue factor pathway inhibitor)
- ATP13A3 (ATPase 13A3)
- SLC2A1 (solute carrier family 2 member 1)
